Gene set: RNF4
Species: Homo sapiens
Database: Harmonizome dataset CM4AI KOLF21J CRISPRi Gene Perturbation Atlas
Description: ring finger protein 4. The protein encoded by this gene contains a RING finger motif and acts as a transcription regulator. This protein has been shown to interact with, and inhibit the activity of, TRPS1, a transcription suppressor of GATA-mediated transcription. Transcription repressor ZNF278/PATZ is found to interact with this protein, and thus reduce the enhancement of androgen receptor-dependent transcription mediated by this protein. Studies of the mouse and rat counterparts suggested a role of this protein in spermatogenesis. A pseudogene of this gene is found on chromosome 1.[provided by RefSeq, Jul 2010] (NCBI Entrez Gene Database, 6047)
Set type: gene perturbation
Association: gene-gene perturbation associations by differential expression of gene A following perturbation of gene B
Measurement: gene expression by RNA-seq

Increased expression (219):
FGD2, PAX9, RSPO3, HCRTR2, ANKRD34A, TNFRSF4, C3orf22, PTGER1, MS4A15, SETSIP, DAPP1, UNC13C, ZNF503, CHRND, SLC26A9, PLIN4, PRICKLE4, UGT1A1, UGT1A8, CELA3A, GLYAT, NAA11, LBX2, TRPC5OS, OR6J1,
DHX38, DDX53, CNTN2, TWIST1, MEIG1, KAT2B, PITX2, PRG2, KIAA1755, PNLDC1, MYO1G, CPLX1, LDHC, STK31, ITIH6, ABCA4, CHRNA10, TDO2, TMEM132C, TMEM52B, CATSPERH, SLC7A13, MT4, GPX6, SPEM1,
PDC, CEACAM8, SMLR1, APOBEC3H, C1QTNF9B, PNMA8B, CCN5, SPATA31G1, TEX53, ANKRD42-DT, NOTCH2NLB, TMA7B, SPAAR, H3-7, CFAP107, MEIOSIN, TMPRSS7, ADRB3, FCMR, ZNF257, SLC9A3, IL5, FCER2, GOLGA6L2, TMEM276-ZFTRAF1,
SPDYE6, PLVAP, LY86, PRR19, ARMS2, GCSAM, MAGIX, KHDC1L, GATA1, GATA6, OSTN, GPR83, OR10AG1, RGS21, MYO7B, PPP1R14C, RGS8, KLF2, RGS4, LCN1, CDHR4, DGCR6, CRYBB3, NKX6-2, ADGRA1,
EBLN1, GPR149, KCNA2, CCL27, FNDC8, KCNA5, AQP9, CCDC152, ADAM2, CD28, SLC52A1, LRRK2, KISS1, OR2F1, ANP32D, RAB5A, PRDM9, CCDC27, ANKRD53, ANKS4B, POU2AF1, ALDH3B1, PIP, MEFV, SYNGR4,
SULT2A1, SCRN2, VAV1, NPPA, MORC1, KLF1, PRRX1, NLRP3, NUTM2B, ARMC6, TMPRSS13, VTCN1, VMO1, GOLGA8J, SLITRK1, GREM1, LRRC74B, XCR1, OR14A16, ACKR1, SLC36A3, SMYD1, GPD1, MAGEC3, KIF4B,
CHRM4, GBX1, IL18RAP, ASCL5, ITGAX, ZPBP, GALNT5, ZNF614, SCN3B, PKD1L1, INPP1, HAGH, FBLN5, KLHL21, TMEM200C, ST8SIA2, GALNT12, HCN4, BEX2, LAS1L, ANKRD40, ATG12, SH2D5, SPMIP4, SLC35E4,
MATCAP2, COQ10B, SIRT6, MAPKAPK5, MRPL4, PRB3, SPMIP11, PTGDS, DISP1, RAB8A, CYSRT1, CAPN11, FXYD3, TNFRSF10D, DOCK4, ZNF391, HNRNPA3, FLT3LG, SMN1, IFNLR1, IL11RA, CLIP1, PCDH10, SUSD6, MIER3,
GCDH, DNAH17, NTAQ1, KAT5, PKN2, FAR2, FZD2, RPS21, RCAN3, STS, CACNA1I, PCDH20, AANAT, NBPF20, HTR3E, SMAD2, CHD8, DIRAS1, ODC1

Decreased expression (105):
SAXO4, TRPV3, COL15A1, PRDM6, ACRBP, WAS, WNK4, LPO, SIAE, GPRC5A, ANKRD49, CHP2, FGFR3, ADGRE5, TXLNB, CFAP157, RNF227, DNAAF8, ACTA2, TMEM190, FAM228A, VCX3A, ZNF436, ELAVL1, P2RY2,
HNF4A, COL11A2, ANAPC7, INCA1, ANKRD65, EPHA10, PTH2R, RBM24, TEKT2, APOC2, SEMG1, C2CD4B, TMED6, EBF3, ITGAL, OSCAR, PLA2G2A, MLXIP, MIA3, DGAT2, SYTL5, TENM1, SYBU, GRIP2, C2CD2L,
CELSR1, PHKB, TNNC1, MBD3, LIMCH1, SNAP47, KEAP1, KPTN, OXCT1, YY1, CDH18, NOL9, FHL3, GABRA1, IL18, ATP6V0B, PTPN9, KLF5, APMAP, HDAC6, B4GALT4, VIPAS39, SCUBE2, MRPL13, LAPTM4B,
LTBR, ADGRF3, TGFB3, H2BC13, ZIC5, ZNF776, ATP6V1F, NXPH2, ZFAND6, ZNF493, MERTK, FXYD7, RGL4, DFFA, KRABD4, BID, CEP104, MYH3, UPK3A, ATAD3C, ADH5, CDK20, ANGPT2, GNB5, FRS3,
FAM78A, NBPF14, SLC5A6, PHF19, OTX2
